Gene set: DOCK6
Species: Homo sapiens
Database: Harmonizome dataset CM4AI KOLF21J CRISPRi Gene Perturbation Atlas
Description: dedicator of cytokinesis 6. This gene encodes a member of the dedicator of cytokinesis (DOCK) family of atypical guanine nucleotide exchange factors. Guanine nucleotide exchange factors interact with small GTPases and are components of intracellular signaling networks. The encoded protein is a group C DOCK protein and plays a role in actin cytoskeletal reorganization by activating the Rho GTPases Cdc42 and Rac1. Mutations in this gene are associated with Adams-Oliver syndrome 2. [provided by RefSeq, Dec 2011] (NCBI Entrez Gene Database, 57572)
Set type: gene perturbation
Association: gene-gene perturbation associations by differential expression of gene A following perturbation of gene B
Measurement: gene expression by RNA-seq

Increased expression (279):
PCDHGA8, ARRDC2, PSPN, CSDC2, SPATS1, SLC2A5, BFSP2, GAB3, ACSL1, TSACC, FAM156A, SCIMP, PIWIL2, DCDC1, PTAFR, TRIM17, RGS22, NECTIN4, ICAM1, MAP3K6, DLEC1, REM2, SRL, NR4A2, ICAM5,
TMSB15C, DHRS2, HLA-G, C1orf116, AKR1C2, DCAF4L1, SDR9C7, UPK3B, EGFL6, SLC6A1, HPCAL4, PDE6C, INHBC, STKLD1, ACTG2, COL20A1, KNG1, SLC6A19, ELF4, NOTO, HORMAD2, DNAI7, MUC20, HBM, GRAPL,
PTGS2, CPLX1, HLA-DPA1, OR4D9, MEIKIN, C12orf42, ALDH8A1, FAM89A, LCN12, UPB1, PCDHGB3, CCDC68, KCNJ1, NPSR1, ADAM33, C11orf86, CA6, TRPV2, TRPV6, DRP2, WAS, SLFN11, SMIM39, COQ8A, PNMA8B,
ERVW-1, GIPC3, BGN, SCEL, HEY1, CATSPERT, C1QTNF9B, TREX2, TMEM190, RAB6D, PLAAT4, KASH5, SPMAP2L, THSD8, ADAMTSL4-AS2, CCDC194, ACP7, DEFB131B, ELOA2, SPACDR, CFAP100, CPLANE2, SPATA46, GCSAM, TBC1D9,
SLC22A8, VIT, DTHD1, TM6SF2, TMEM229B, CPED1, FPR2, HBA2, SCARA5, P2RY2, P2RY8, SIX3, TNFRSF19, LYSMD1, CALCA, PRDM6, SDR16C5, MYO18B, HAL, PTH, VCX3A, CCR7, GJD3, NPFF, SLC9A3,
ZIC4, SIX1, TOPAZ1, LCN2, KLF1, JSRP1, GOLGA6B, WFDC8, OAZ3, ABTB1, ARG1, CDH10, HUS1B, GCOM1, CRYBB3, ELANE, ZMYND10, FCN3, ENTPD2, KCNK7, GRIN1, EXTL1, POF1B, BTNL9, TSLP,
C22orf42, DRD5, COX7B2, SRCIN1, BHMT, ADCY4, WNT10A, PCDH20, ACSS1, CCDC78, GALNTL5, UPK1B, CFB, DCD, TCAP, VWA3A, VWA3B, FBXL22, FSHR, SAMD5, ITGA11, TPPP2, PLD6, TMEM31, LYPD1,
ITGAM, ARL11, OR13A1, ZBED6, LAMP5, OR5A1, POPDC2, FUT3, PXT1, NOS2, MEIG1, PEX11A, CERCAM, STARD5, ASCL3, NPC1L1, GALNT15, SLC30A10, ROM1, ACSM1, SLCO1C1, IFITM10, CIB4, AZIN2, POU3F2,
IRX5, PSORS1C2, PADI4, TRAF3IP3, SLC28A1, SLITRK6, KCNH1, ANPEP, ELAC1, AK5, QPCT, CYB5D1, PCDHA6, PBXIP1, IRF6, BBOF1, TOMM6, KIF2A, RNF207, APOO, ATL1, RBM12, H1-5, CCDC28B, TMEM135,
ZDHHC18, ADPGK, CAV3, ALAD, DEGS2, IGSF6, FER1L6, RPS18, HACE1, ZNF2, SLC9B2, CCT4, TP53RK, SSB, GPI, PACSIN2, NMT1, TSEN34, NODAL, TMED9, MRPL30, GPX8, SSBP1, CCDC170, DAB2,
PSMB2, GCNT4, THOC7, MIOS, MARS2, LSM7, ELL2, IFT46, VPS13B, SERTAD2, ACTL6A, PRKCE, CERT1, ZNF354A, MARK3, CAMKK2, PSMD12, TLL1, RPL7, ZNF543, CLDN6, CCDC125, SPIN3, SRF, NDUFB9,
ERBIN, DERL2, IGDCC3, EVI5

Decreased expression (138):
LENG1, INO80B, ACTL6B, PRMT3, KLRD1, ASB13, KLRF1, ACTA1, CD164L2, INSC, RAB4B, STBD1, NKX3-1, SH3RF2, VMAC, GTF2IRD2B, OGFOD2, CA4, SERPINE1, USP27X, PPP1R36, SLC25A48, SLC26A7, LECT2, SPMIP2,
GBGT1, SHISA4, LINC02560, CCN3, FNDC11, H4C1, LOXHD1, KLHL10, ADRA2C, FBP2, CYP27C1, MTMR11, ETNPPL, FKBP2, GPR87, FAM107A, FMO1, UPK2, INKA1, WDR91, CUTC, NUP88, TCF3, CORO7, ZNF618,
GPR75-ASB3, HELZ2, EIF2B2, DZIP1L, SCAF1, THOP1, SEPTIN4, NUP85, PBX1, ADGRL4, SPDYE12, DYNLT5, CCR5AS, LRRIQ1, DPYS, TNRC6B, PLPP6, ANKRD30BL, DOCK6, RARA, ULK3, SSPN, C12orf75, ZC3H15, LIMS2,
ZNF699, BLOC1S1, HARS1, KREMEN1, RPL36, MALL, RMP64, NUP37, NUDT3, TYRO3, PTPRE, SEC63, GOLGA5, EYA2, ZNF267, UBE2E2, PWWP3A, MRPL36, FGF19, HSPA1B, ETV6, C14orf132, KMT2C, KIFBP, RRP1,
ROGDI, DECR1, GRK4, ARMC3, TMEM132A, TRAPPC13, CLK1, PORCN, AKTIP, PMS2, MORN2, SNRNP25, NT5DC3, CCAR2, CCAR1, POLR2J3, ARHGAP44, PPP1R12C, FRRS1L, EIF4G3, IMPA1, ZNF740, IL7, MAP3K3, FER,
KIF9, EFS, ATXN10, TTC23L, ZBTB21, SBF1, CYRIB, TRPC1, LRRN1, STK32C, COL13A1, ATP5ME, TPRG1
